Organism: Homo sapiens
Source: Enrichr library RummaGEO DrugPerturbations 2025
Set type: genes differentially expressed after treatment with a drug or compound
Resource: https://rummageo.com/

Up-regulated or higher (7):
KIF21A, PHLDB2, GUCY1A1, GPR22, SLC27A6, FREM1, TRIM24

Down-regulated or lower (8):
ETS2, ADAMTS1, TFRC, CDK18, SYNGR4, CCN4, RIMS3, DDN

Set: GSE128688 0 V 2 IBRUTINIB HUMAN
Study: GSE128688
